Organism: Homo sapiens
Source: BioGRID ORCS
Library: Brunello (human) (CRISPRn, knockout, Cas9)
Format: Pool, positive and negative selection
Genes scored: 19363
Analysis: MaGeCK
Hit criterion: Score.1 (CRISPR Score (CS)) < -0.5 AND Score.2 (Log10 (p-value)) > 1.3 OR Score.1 (CRISPR Score (CS)) > 0.5 AND Score.2 (Log10 (p-value)) > 1.3
Study: Vichas A (2021), PMID 34373451

Hits (1487):
EIF4A3 POLD1 POLR2A GPN2 USO1 HSPE1 EIF2S3 H3-3A POLR3C POLD2 PSMA6 RPS8 TRIAP1 RPA3 ARF4 GFPT1 H3C13 CEBPZ RPS15 ECD PGM3 RFC5 CAD GRB2 RPL12
CPSF2 SCAP XRCC5 DAD1 MAT2A PRPF8 TTC27 CDK1 RAN CCDC28A-AS1 TRPM7 POLR2L EEF2 WDR12 CSNK1A1 VPS25 CIAO2B ALAD RPL28 RPS9 CDC7 RPL26 TANGO6 PSMB4 RPS14
ATP6V1B2 PRPF19 TIMM10 QARS1 MOCS3 RPL34 PCID2 RPL10A NUBP1 TPI1 VCP VARS2 EPRS1 ZNHIT2 EEF1A1 RPL8 AURKA EIF3D U2AF2 BYSL SEH1L TINF2 RPS6 PWP2 CMPK1
CKAP5 HMGCS1 SFPQ KIF11 NUTF2 EIF2S1 RPL27 SEC13 PSMB2 IARS1 RAE1 MFAP1 EIF4A1 MAK16 ALG2 HSD17B10 RPS27 POLR2D RPS19 GAPDH CCT7 GPN1 RPS15A ATP1A1 PSMB7
NOL10 POLG2 HYPK MED11 EIF3CL NLE1 NFS1 RPS20 RPLP0 MARS1 TOP2A VPS72 AIRIM ACTB COPZ1 RPS18 WDR1 COPA DDX3X UBL5 ALG13 SF3B4 RPL18 CCT4 TUBGCP2
PRPF38B RPP30 UBE2I FDXR ADSL SAE1 DNA2 URM1 PGS1 FBL RPE FAU SRSF2 SYS1 WDR74 RBM8A LARS1 ISY1-RAB43 RHEB DNLZ EIF2B3 PPP4C EIF4E PTPN11 UXT
PRORP NSMCE3 CLTC LIN52 ISCA2 SDHB DCTN6 RPL23 HNRNPU RPS13 CHEK1 NAA50 POP5 MED14 UXS1 GMPS PSMD4 RPL19 DHPS NBPF15 CARS1 NUP160 RPS4X PSMD14 PAK1IP1
SF3B5 RPL11 GTPBP4 VHL SPC24 MED4 CCT6A EIF3A PELP1 TIMM29 TIMELESS TSLIG1 PAICS INO80 RPL32 TIPIN MMS22L TOE1 SDAD1 FNTA LTO1 PSMD3 PYROXD1 RPL24 NEDD8
DPH3 PPP6C YARS1 SNRPD3 GMPPB EIF1AX DHFR DONSON PHB2 COPS6 SLC7A5 RPSA GTF3C3 EIF6 PPCS TAF6 RPLP1 SNRPG DARS1 PCBP1 SRP54 SNRPA1 UBE2N ERCC3 NUF2
CIAO3 EEF1G NACA POLR2J WDR83 CYB5A SNRPD2 CDK7 NAE1 WDR55 INTS6 ZBTB17 GRPEL1 RPL27A TTC7A ELOB RPL31 CLP1 PSMB1 EXOSC9 UTP15 ATP6V1A ISY1 DDX10 LSM6
TUBB DPH5 SF3A1 KIF23 POLRMT PGK1 USPL1 RPL6 TERF2 PPCDC LRPPRC SNRPD1 RRS1 MBTPS1 NMD3 COA6 YARS2 DDX21 PSMA4 DCAF1 PHAX SNRPF TICRR PRMT1 NAPA
MTHFD1 GNB1L PLK1 COG4 RRP12 RPL23A SUPT16H PSMG2 AKIRIN2 CDC20 HSPA9 CRNKL1 SUCO LAGE3 NCAPG2 RFC3 RPL36 LTV1 UBA1 POLE TUT1 CCT5 PSMG3 TRAPPC11 NOL9
HSCB PLK4 RPAP1 SRP14 PRPF38A ABCE1 PHB1 RUVBL2 RPL38 RSL1D1 GPKOW RPL4 HSPA5 UBA3 GPHRA RPS24 CHAF1B RPF2 TRNT1 CCNB1 SRSF1 PSMC1 GEMIN7 SKA2 PSMA5
FPGS TBC1D3K ANAPC11 BUB3 ATP2A2 UTP20 FECH POLR2C ATP6AP1 SMU1 EFTUD2 CIAO1 CHMP2A SUMO2 RRM1 COX17 DNAJC11 PPP1R7 ATP6V0B CDC5L RRP1 ENO1 PSMC5 STARD7 NUS1
RNH1 PPAN PHF5A TBCC NDOR1 MRPS18A VPS28 ILF3 PIK3CA RBX1 RPL7L1 MED28 CDC45 CFAP298 DKC1 TRAPPC3 UROD RAD51C TGIF1 DBR1 RNMT RUVBL1 SYMPK CGB5 MPHOSPH10
RRN3 RCL1 RABGGTA NUP88 PMPCB PMF1 RAD51 COX4I1 DNAJC8 SNAP29 RPS26 EIF2S2 NOP16 ERCC2 TRMT112 POLR1A RPS2 MCMBP UBTF DYNLRB1 CAPZB RTCB KARS1 GOLGA6L1 ZNF207
FCF1 COA7 RSL24D1 MBTPS2 H3C15 TRAPPC1 GTF3A NDC80 CHMP6 RPLP2 DHX37 DDX59 CRCP SNRNP25 DHODH PMF1-BGLAP ITGB1 SBDS MTG2 DDX54 PDCD7 TUFM RPL35A PFDN2 RPL18A
SRSF3 DDX47 SSU72 DDX20 PTPMT1 BUB1B MRPS14 DARS2 CMTR1 LRRC37A MRPL15 RPF1 RPS3A ALDOA RPL5 UQCRC2 MTOR IMP3 PRMT5 UBA2 ISCA1 RPS16 SUPT6H MAD2L2 CENPN
U2AF1 UQCRB DCTN5 VARS1 TUBG1 SF3B3 PREB CGB1 ABT1 SDHA CCNH UHRF1 COX15 KPNB1 NMT1 NUP107 TFDP1 PSMA7 ALG1L2 INTS10 WDR46 MOB4 POLR2B AURKB NOP58
PSMA2 SRRT CENPK PRPF4 ATP6V0C CENPM WRAP53 KCMF1 SMC4 THOC3 PKM IGBP1 PPAT SEPTIN7 GTF2B SDHC STRAP UBA52 MRPL57 NOP56 TNPO1 CCT3 METTL3 HNRNPK RACK1
LSM7 RPS17 CPSF3 MTPAP TBC1D3D TBC1D3I TPRKB ELP2 COPE GPX4 AFG2B GEMIN2 ATIC NAA10 ITGA3 RPP21 ETF1 NOC4L RPL14 RPTOR IST1 NAMPT AARS1 AQR ANKRD20A1
RPL39 SMC3 UPF1 SKP1 NIPBL PRC1 HARS2 IMP4 CNOT9 MRPL4 BCL2L2-PABPN1 NUP62 NCBP1 METAP1 MRPL37 VMP1 ARF6 MRPS21 ANKRD49 RPS11 CENATAC URI1 NEDD1 LRRC37A3 BRF2
G6PD IPO13 PSMD6 UBE2F INCENP CFAP20 MYBL2 ABCF1 CTDP1 NDUFB8 ECT2 AMY1B RAB10 GINS2 PLRG1 LSM2 NCAPD3 DHX33 SOD1 POLR3B NAA20 TBC1D3H TAF1C VPS16 NPM1
MCM7 XPO1 NAA15 ATRIP PSMA1 HJURP CFLAR THAP1 RCC1L DHDDS SPDYE6 PMPCA IFITM3 MCM5 SLC35B1 SLU7 PWP1 STAMBP AHCY CDC123 NUP43 TBL3 SNRPC NUDT21 TTF2
POLR3H RPA1 GFER PDPK1 NUP155 USP8 TEDC1 BIRC5 POLR2E DGCR8 GALNT13-AS1 TBC1D3B HINFP METTL16 HUWE1 PMVK PGAM1 METTL14 WDR18 WDHD1 MDN1 BANP DUT ATP6V1D RPL10
LSG1 ACACA TEKT4 NPIPA1 GET4 FUBP1 MARS2 DHX9 INTS9 QRSL1 TWNK CDCA8 PDE4DIP WDR43 IARS2 UTP4 INTS8 RPS10 MYC ISYNA1 ELAC2 INTS1 EARS2 PCNA CAP1
COPS5 GATB WDR75 NBAS SMC6 PPIAL4E KANSL2 RPL17-C18orf32 NIP7 ADGRE5 HSP90B1 SHQ1 LSM8 SAMM50 TNPO3 POLR3A MED12 BUD31 PSMD12 WDR70 CDK9 HSPE1-MOB4 TAF1B SRSF6 HAUS5
MRPL52 TP53RK RPL3 SLC7A1 HEATR1 POLR1C URB1 TAMM41 ATP6V1G1 USP37 UROS GEMIN4 RBM22 NSA2 EAF1 CSE1L MFN2 LSM4 GINS3 USP39 BRD4 WDR25 PRIM1 ILK COPS3
DDX23 TKT PSMC6 TOP3A CYCS MRPS16 PDCD11 RBBP4 GET1 HNRNPC PPWD1 RPL9 CHMP4B MTREX KTI12 SPOUT1 RPS28 UMPS MRPS2 RPL13 POLR1B DDX18 DNM1L TFAM NOLC1
NPIPA2 HARS1 BUD23 PPOX RAD9A ACTR10 BAP1 DNM2 RNGTT VPS35 SF1 NXF1 UBA5 UTP3 LIAS TBC1D3L GNL2 LARS2 COPB1 RPS10-NUDT3 SCFD1 RPL21 EMC3 SMC2 GPS1
SDE2 RRM2 PRIM2 MRPS27 LIPT2 HSPD1 RPL17 RBM39 TSR2 EIF4G1 DIS3 NUP98 ARMC7 NOP2 IPO11 AP2S1 SMN1 EGFR ANAPC5 ZNG1A EIF4G2 GARS1 UQCRFS1 SASS6 SARS2
FH NPIPB9 CDC27 COPB2 CCDC12 NOL6 EIF5 SSBP1 PSMB5 EIF3G PKMYT1 ALAS1 DDX6 NOL12 DTYMK TARS2 ARGLU1 ATP6V1F PCYT1A SHFL DUX4 EIF2B5 MRPS12 NUBP2 MED8
INTS14 NHP2 PGD MRPL11 COX6B1 HSD17B12 PPIL2 SCD DMAP1 CTU2 RAD51D RPS25 CHURC1-FNTB EXOSC3 WDR82 TOMM22 SNRPB DCAF13 RPIA NUDC POLR2K NIFK SENP6 UQCRC1 ANAPC2
DDB1 DPF1 HIRA BRIX1 RMP64 RPL7 TUBA1C MRPL53 TBCE KAT7 ATP6AP2 TAF2 CCND1 PSMA3 NOP10 XAB2 NUP214 ERO1A SF3B1 NUP85 ELP6 DDX42 FIP1L1 NPLOC4 GART
GGPS1 PRPF18 TOMM20 DLST NOP14 RPL15 PDE4C DOHH XPO5 NOTO EIF3I NSF DHX36 FDX2 ANKLE2 LIMS1 NELFCD PAFAH1B1 PSTK YRDC POLR2G RIC1 SNRNP35 YAE1 PSMD13
NUCLEOLIN PPP1CB ERH AFG2A RBBP6 MMS19 PET117 TUBGCP3 MRPL39 SOD2 RABGGTB SACM1L MED26 PFDN5 RPUSD4 GNL3L MAX CPSF4 ZC3H4 NDUFAB1 TBCD TEAD1 CCT2 CRLS1 MRPL43
GCSH HNRNPL RPL30 NR2C2AP RPL13A POLR2F ABHD17A SMC1A LYRM4 PELO RACGAP1 BECN1 HMBS WDR36 PUF60 RPA2 SLC25A26 PSMC2 TRRAP TRMT61A COPS4 DHX15 TECR TBCA PPRC1
PSMC3 SRSF7 METAP2 RPS12 SBNO1 ALG11 TCP1 DTL SLC31A1 TFRC UTP6 RPL37A HROB PFAS SURF6 DDX52 DDX51 AGAP5 TTK PGP SEM1 CHERP BARD1 EIF3B SNAPC2
TUBGCP4 FARSA GTF2E2 TOPBP1 MCRS1 LUC7L3 ESPL1 CGB3 EXOSC4 RBM15 PNPT1 RANGAP1 SAP18 NAA25 ARFRP1 XRN2 SF3A2 ARIH1 PPIAL4C LETM1 FNTB ZCRB1 DPAGT1 XPR1 DNAJC17
WASHC1 DOLK COA5 TAF5 NADK SLC25A19 VMA22 IK DDX49 PSMG1 TELO2 SEC61A1 RTEL1 MRPL44 CTDNEP1 LAMTOR3 PRPF40A GTF2H3 TTI1 ZRSR2 TPT1 SLC33A1 SNU13 FBXW11 EIF3F
CTU1 TSLIG3B MRTO4 AGAP4 GOSR2 PES1 GTF2A2 CTNNBL1 DHX35 GTF2H1 GTF2H4 SF3B2 ATP5F1A RPRD1B TBC1D3G STEEP1 RAD50 NOC2L CFL1 ZPR1 SEC22B PRPF31 PSMC4 GLRX5 UBR4
MCM3 VPS29 EIF3C TRAPPC5 PCBP2 ESF1 DHX8 POP7 ICE2 ESS2 EXOC4 CHD4 NVL LONP1 SFSWAP MEAF6 WDR3 TFAP2C MAU2 ZNF626 DCUN1D1 LSM11 ARNT POLR3F ELAVL1
OR10H1 FARSB PPIL4 NRBP1 WDR77 SMNDC1 DHX38 MVK SCO1 CD151 MED30 DPH1 ATXN7L3 TRMT5 POLR3K TRUB2 SUPT5H LIN9 RARS2 PPIE RRP9 RPS3 PSMB3 MIPEP ANAPC1
GET3 SPDYE2 DNAJA3 PSMD8 AMD1 TAF6L FTSJ3 SRSF11 DDX24 UFSP2 LENG8 HSPA8 RAD1 MRPL38 WAPL OR4F17 NBPF8 RGPD8 RPS23 GSPT1 UTP11 EMC6 PSMD7 RPAP2 FCGR1BP
HEMK2 EXOSC10 VPS13D FLII ATP5PD ZNF574 PPP1R11 DDX55 MCM2 C4orf46 ALG1 SNUPN TMA16 SEC61B TRIT1 PPIAL4F TIMM23 NKTR COASY USP9X AMY1A SNF8 FARS2 DDOST RPAIN
RTF1 ADAT3 SF3A3 CHAF1A OXSM TUBA1B BCCIP HUS1 CNGA3 TPK1 DDX56 ELP3 DCAF7 RETN TM2D1 NARS1 BPTF PSMB6 EIF3E SEPHS2 ATP5F1B KIF4A NSL1 SNW1 RPAP3
SNRNP27 TUBGCP5 GPS2 CTPS1 PPP2CA GTF3C4 HAUS7 KRT18 ATP6V0D1 FOXD4L6 GABPA CHMP3 CGB2 BOP1 NME6 RIC8B ZNG1C ASH2L PTP4A2 ZNHIT3 ARL17A XRCC3 UBAP1 URB2 NRF1
STRN4 MRPL19 VPS52 DHX16 BRCA1 RARG POLA2 LSM12 ATXN10 TP53TG3C ZNF2 CD58 SNRNP40 GABPB1 KIF18A RPS7 DCTN4 NAT10 CUL3 GMNN CNOT1 DNMT1 MRPL14 MTERF4 PRR19
CDIPT NBPF14 ACSL3 NUP58 GPR162 POP1 NRDE2 GOLGA6L6 ARRDC2 TPR CARM1 EXOSC5 GINS4 XRCC6 CWC22 TPX2 OXA1L YEATS4 OGT MCL1 TSR1 PDCD6IP POLR3E VPS51 GPHRB
DYRK2 AFF3 HOXC13 MRPS33 LAIR2 POLR1E COPS2 ATP5F1E RABIF ARMC5 RBM25 CTR9 VPS18 CERS4 PIK3C3 VPS33A VRK1 OSCAR TRIM49C POLR2I ATP6V1H SEC61G MRPL45 NABP2 GPATCH1
POLE2 MRPS30 RRAGC CENPT AP2M1 ZNG1B SSB ZNG1E UAP1 HCFC1 PRELID1 RIOK1 TIMM13 ILF2 NOPCHAP1 WDR7 MESD TMED10 YKT6 EIF4B LRRC10 CNOT2 ACTL6A RANBP2 ISCU
FSAF1 ANXA11 DNAAF10 RPL7A DPH6 MEPCE NCAPG COG3 ORC6 PHOSPHO1 IGFL4 KRTAP4-7 TRAIP GOLGA8J RPS29 USP17L27 PKN2 SHC1 THG1L PINX1 POLG RPS5 DCTN2 DCTN3 SRRD
RAC1 AVP SAA2 ACLY INTS15 ANKRD20A3P ACTR2 EEFSEC OTOP2 AUP1 PTCD3 ELP5 IPMK EMC7 CT47A6 UPF2 TXNL4B LSM5 RELB SSRP1 RPP14 TTC1 KEAP1 NSMCE1 MRPS7
DIMT1 SMARCD1 SNRPE PRELID3B MED16 CDK12 TGS1 GANAB MRPL28 REV1 RFC4 ZCCHC9 RBM10 BEND3 RPN1 PDRG1 HMGB1 ASCC3 SNAP23 ACTR1A DPH2 PRKCG ANKLE1 ZNF581 ATP5MF
ASAP1 ZC3H8 UFC1 SUDS3 RFK ORC3 SNAPC5 FBXO5 RBM19 FAM25G SRP9 BRF1 GFM1 WDR33 PSMD1 ADAT2 BTF3 FCGRT TBCK HAUS8 RNF8 NEURL2 GTF3C5 CYC1 NCAPD2
MRPL46 POLA1 CHD8 DPM1 VOPP1 ERBB3 CCAR1 HAUS4 RBM17 POTEB POLR2J3 GUK1 PSMG4 GTF2A1 FEN1 ZFC3H1 THAP12 RCC1 TBC1D3C TOP1 PRR12 CDC73 DEPP1 TMEM145 PET100
KANSL1 RPL35 H4C15 MECR KIR3DL2 MTIF2 ATP6V1E1 EIF2B4 INTS7 UBE2S MIOS EXOC3 ARPC4 NPIPB6 TIMM9 CDC16 INTS5 PPIAL4G EMG1 KANSL3 STX4 TUBD1 AQP7 MLST8 ABCB7
DDX28 PRX PPIH GHDC DNAJC2 RNF20 SPPL3 EMC4 TAF13 PTPN23 SMARCC2 PRPF3 MAP1LC3A MRPL17 VPS45 LIN37 COX6C RAB6A MCM3AP RANBP9 SNAPC1 GSTM2 MCAT CGB8 CAB39
MED31 PRY SLC35D2 CLDN15 CARD18 TCF24 DERA PRORY PTPN12 ASB13 ADGRG1 LRP5L RBMY1B CARD17P CNKSR2 KDM5C CLSTN1 RUNX1 CLDN25 PDIA2 IAPP RAP2B OR5H14 PTPN14 TM4SF20
RNASET2 SLC38A4 KDM5D VSTM5 MAP4K4 RECQL KISS1 TUFT1 CBFB PDCD10 CSK NF2

Screen: Increased/decreased sensitivity to drug in an EGFR-T790M/L858R mutant background in PC-9, Mutation: EGFR (ETG1956) T790M/L858R| erlotinib 40.0 nM
Genes with a significant negative CRISPR score confer decreased growth in the presence of erlotinib in an EGFR mutant background upon KO , genes with a positive CRISPR score confer increased growth in the presence of erlotinib in an EGFR mutant background upon KO
Cells: PC-9 (Lung Adenocarcinoma Cell Line)
Setup: Drug Exposure, 12 Doublings, Mutation: EGFR (ETG1956) T790M/L858R| erlotinib 40.0 nM
Phenotype: response to chemicals
